# 0173570-0000-4712

Organism: Homo sapiens
Source: Harmonizome dataset CMAP Signatures of Differentially Expressed Genes for Small Molecules
Set type: small molecule perturbation
Association: gene-small molecule associations by differential expression of gene following small molecule perturbation
Measurement: gene expression by microarray

Increased expression (98):
- ACO2 (aconitase 2)
- ADAM11 (ADAM metallopeptidase domain 11)
- ADORA1 (adenosine A1 receptor)
- ALDH1L1 (aldehyde dehydrogenase 1 family member L1)
- AMACR (alpha-methylacyl-CoA racemase)
- AMPD3 (adenosine monophosphate deaminase 3)
- AQP3 (aquaporin 3 (Gill blood group))
- ARHGEF1 (Rho guanine nucleotide exchange factor 1)
- ARHGEF10 (Rho guanine nucleotide exchange factor 10)
- AVPR1A (arginine vasopressin receptor 1A)
- BAG1 (BAG cochaperone 1)
- BCO1 (beta-carotene oxygenase 1)
- BDKRB2 (bradykinin receptor B2)
- BGN (biglycan)
- C1orf54 (chromosome 1 open reading frame 54)
- CA5BP1 (carbonic anhydrase 5B pseudogene 1)
- CABP2 (calcium binding protein 2)
- CARD14 (caspase recruitment domain family member 14)
- CCT6B (chaperonin containing TCP1 subunit 6B)
- CD248 (CD248 molecule)
- CDC42BPA (CDC42 binding protein kinase alpha)
- CDH2 (cadherin 2)
- CDKAL1 (CDKAL1 threonylcarbamoyladenosine tRNA methylthiotransferase)
- CEMIP (cell migration inducing hyaluronidase 1)
- CFAP45 (cilia and flagella associated protein 45)
- CRMP1 (collapsin response mediator protein 1)
- CXCR4 (C-X-C motif chemokine receptor 4)
- CYP2B7P (cytochrome P450 family 2 subfamily B member 7, pseudogene)
- CYP3A5 (cytochrome P450 family 3 subfamily A member 5)
- DGKI (diacylglycerol kinase iota)
- DIXDC1 (DIX domain containing 1)
- DOK1 (docking protein 1)
- DSG3 (desmoglein 3)
- EGR1 (early growth response 1)
- EIF3F (eukaryotic translation initiation factor 3 subunit F)
- ENTPD3 (ectonucleoside triphosphate diphosphohydrolase 3)
- ETS2 (ETS proto-oncogene 2, transcription factor)
- FGF18 (fibroblast growth factor 18)
- FGFR1 (fibroblast growth factor receptor 1)
- GPR3 (G protein-coupled receptor 3)
- GRK5 (G protein-coupled receptor kinase 5)
- HFE (homeostatic iron regulator)
- HPSE2 (heparanase 2 (inactive))
- HS6ST1 (heparan sulfate 6-O-sulfotransferase 1)
- ICAM1 (intercellular adhesion molecule 1)
- IDUA (alpha-L-iduronidase)
- IL18 (interleukin 18)
- IL1RAP (interleukin 1 receptor accessory protein)
- IRS2 (insulin receptor substrate 2)
- JAG1 (jagged canonical Notch ligand 1)
- KIAA1549L (KIAA1549 like)
- KLHL29 (kelch like family member 29)
- LCMT2 (leucine carboxyl methyltransferase 2)
- LZTS3 (leucine zipper tumor suppressor family member 3)
- MORC1 (MORC family CW-type zinc finger 1)
- MYO15A (myosin XVA)
- NAV2 (neuron navigator 2)
- NEDD4L (NEDD4 like E3 ubiquitin protein ligase)
- NFKBIL1 (NFKB inhibitor like 1)
- NT5M (5',3'-nucleotidase, mitochondrial)
- OSGIN1 (oxidative stress induced growth inhibitor 1)
- PCDHA6 (protocadherin alpha 6)
- PHLDA1 (pleckstrin homology like domain family A member 1)
- PLA2G4C (phospholipase A2 group IVC)
- PLVAP (plasmalemma vesicle associated protein)
- PPP2R1B (protein phosphatase 2 scaffold subunit Abeta)
- PTX3 (pentraxin 3)
- RAB11B (RAB11B, member RAS oncogene family)
- RAD52 (RAD52 DNA repair protein)
- RHOBTB2 (Rho related BTB domain containing 2)
- RIN3 (Ras and Rab interactor 3)
- RPS3A (ribosomal protein S3A)
- RTEL1 (regulator of telomere elongation helicase 1)
- SCN10A (sodium voltage-gated channel alpha subunit 10)
- SEMA3B (semaphorin 3B)
- SERHL2 (serine hydrolase like 2)
- SERPINI1 (serpin family I member 1)
- SGCG (sarcoglycan gamma)
- SLAMF7 (SLAM family member 7)
- SLC5A5 (solute carrier family 5 member 5)
- SLC66A1 (solute carrier family 66 member 1)
- SNAPC3 (small nuclear RNA activating complex polypeptide 3)
- ST6GALNAC5 (ST6 N-acetylgalactosaminide alpha-2,6-sialyltransferase 5)
- STMN3 (stathmin 3)
- SYNPO (synaptopodin)
- TAF4B (TATA-box binding protein associated factor 4b)
- TBL2 (transducin beta like 2)
- TCP11L1 (t-complex 11 like 1)
- TNFRSF21 (TNF receptor superfamily member 21)
- TNFSF10 (TNF superfamily member 10)
- TNNT3 (troponin T3, fast skeletal type)
- TNS1 (tensin 1)
- TYRO3 (TYRO3 protein tyrosine kinase)
- VCL (vinculin)
- WHRN (whirlin)
- YTHDC2 (YTH N6-methyladenosine RNA binding protein C2)
- ZC3H7B (zinc finger CCCH-type containing 7B)
- ZNF76 (zinc finger protein 76)

Decreased expression (99):
- SPINK1 (serine peptidase inhibitor Kazal type 1)
- NEAT1 (nuclear paraspeckle assembly transcript 1)
- HMOX1 (heme oxygenase 1)
- PRKACG (protein kinase cAMP-activated catalytic subunit gamma)
- KDM7A (lysine demethylase 7A)
- PLEKHA6 (pleckstrin homology domain containing A6)
- BBC3 (BCL2 binding component 3)
- KIFC1 (kinesin family member C1)
- RAD51AP1 (RAD51 associated protein 1)
- PLEKHO1 (pleckstrin homology domain containing O1)
- SCML2 (Scm polycomb group protein like 2)
- SCGB2A2 (secretoglobin family 2A member 2)
- UBQLN4 (ubiquilin 4)
- MORC3 (MORC family CW-type zinc finger 3)
- WEE1 (WEE1 G2 checkpoint kinase)
- MSX1 (msh homeobox 1)
- SYCP2 (synaptonemal complex protein 2)
- MTERF4 (mitochondrial transcription termination factor 4)
- ARHGEF17 (Rho guanine nucleotide exchange factor 17)
- ZNF804A (zinc finger protein 804A)
- RBM4B (RNA binding motif protein 4B)
- TMEM158 (transmembrane protein 158)
- MBNL3 (muscleblind like splicing regulator 3)
- RPAIN (RPA interacting protein)
- SFT2D2 (SFT2 domain containing 2)
- CLSPN (claspin)
- LMNB1 (lamin B1)
- SLC6A14 (solute carrier family 6 member 14)
- ZBTB48 (zinc finger and BTB domain containing 48)
- KIF13A (kinesin family member 13A)
- RNF126P1 (ring finger protein 126 pseudogene 1)
- FSTL3 (follistatin like 3)
- TIGD6 (tigger transposable element derived 6)
- NXN (nucleoredoxin)
- NHERF2 (NHERF family PDZ scaffold protein 2)
- ZNF74 (zinc finger protein 74)
- WDR76 (WD repeat domain 76)
- KREMEN2 (kringle containing transmembrane protein 2)
- PAFAH1B2 (platelet activating factor acetylhydrolase 1b catalytic subunit 2)
- LOC730101 (uncharacterized LOC730101)
- CD79A (CD79a molecule)
- SKI (SKI proto-oncogene)
- RTL10 (retrotransposon Gag like 10)
- ANKRD40 (ankyrin repeat domain 40)
- ARHGEF10L (Rho guanine nucleotide exchange factor 10 like)
- POMT2 (protein O-mannosyltransferase 2)
- NEK11 (NIMA related kinase 11)
- ZNF701 (zinc finger protein 701)
- ITGA3 (integrin subunit alpha 3)
- CDADC1 (cytidine and dCMP deaminase domain containing 1)
- OSR2 (odd-skipped related transciption factor 2)
- PPP4R3B (protein phosphatase 4 regulatory subunit 3B)
- GMEB1 (glucocorticoid modulatory element binding protein 1)
- HIRA (histone cell cycle regulator)
- ELSPBP1 (epididymal sperm binding protein 1)
- RNF121 (ring finger protein 121)
- SLIT2 (slit guidance ligand 2)
- PMCH (pro-melanin concentrating hormone)
- LHX6 (LIM homeobox 6)
- ZNF324 (zinc finger protein 324)
- FRK (fyn related Src family tyrosine kinase)
- DLEU2 (deleted in lymphocytic leukemia 2)
- SPTLC3 (serine palmitoyltransferase long chain base subunit 3)
- SUPT5H (SPT5 homolog, DSIF elongation factor subunit)
- VPS33A (VPS33A core subunit of CORVET and HOPS complexes)
- ZFP69B (ZFP69 zinc finger protein B)
- PITX2 (paired like homeodomain 2)
- BAG4 (BAG cochaperone 4)
- MRPL41 (mitochondrial ribosomal protein L41)
- LSM14B (LSM family member 14B)
- ZNF136 (zinc finger protein 136)
- ETAA1 (ETAA1 activator of ATR kinase)
- TMEM53 (transmembrane protein 53)
- HLA-J (major histocompatibility complex, class I, J (pseudogene))
- LOC257152
- TET3 (tet methylcytosine dioxygenase 3)
- ROBO3 (roundabout guidance receptor 3)
- CORO7 (coronin 7)
- TRMT13 (tRNA methyltransferase 13)
- PTPRCAP (protein tyrosine phosphatase receptor type C associated protein)
- HDAC5 (histone deacetylase 5)
- LINC00115 (long independently transcribed non-coding RNA 115)
- SP140L (SP140 like nuclear body protein)
- IKBKE (inhibitor of nuclear factor kappa B kinase subunit epsilon)
- ZNF350 (zinc finger protein 350)
- DDX6 (DEAD-box helicase 6)
- ZBTB39 (zinc finger and BTB domain containing 39)
- CAPG (capping actin protein, gelsolin like)
- DTX2 (deltex E3 ubiquitin ligase 2)
- DUSP2 (dual specificity phosphatase 2)
- ATP8B2 (ATPase phospholipid transporting 8B2)
- FUT1 (fucosyltransferase 1 (H blood group))
- INSIG1 (insulin induced gene 1)
- PRF1 (perforin 1)
- ASAP1-IT1 (ASAP1 intronic transcript 1)
- ZBTB44 (zinc finger and BTB domain containing 44)
- KLF11 (KLF transcription factor 11)
- ACSL4 (acyl-CoA synthetase long chain family member 4)
- VASH2 (vasohibin 2)
